BRD-K93123848_RAF 265_HT29_24_h_0.37_um
Homo sapiens, Harmonizome dataset LINCS L1000 CMAP Signatures of Differentially Expressed Genes for Small Molecules

Set type: small molecule perturbation
Association: gene-small molecule associations by differential expression of gene following small molecule perturbation
Measurement: gene expression by L1000 assay

Increased expression (40):
ACACB, BHLHE40, BIRC2, CCND2, CLCA1, COBLL1, COMT, DAP, DDX17, DEFB1, EIF4EBP1, EPHA3, FSD1, IDH2, LAMP1, MAGEA3, MAGEA6, MAPKAPK5, NEAT1, PAPSS2, PDZK1IP1, PFKL, PFN2, PHGDH, PIK3R1,
PNMA2, PPP1R3C, PSAT1, PTP4A3, PTX3, PXMP2, QPCT, REG1A, REG1B, REG3A, RNF130, SLC3A1, TNS1, TOX3, TRAK2

Decreased expression (62):
1060P11.3, AIM2, CXCL13, NELL2, S100P, FST, TNFRSF21, ALDH3A2, GPRC5A, EGR3, TRBC1, P2RX5, SCGB2A2, NQO1, HLA-DQB1, BMP2, CSGALNACT1, YTHDF1, PLK2, LYRM4, ZFPM2, SOX9, DDX10, KRT23, SQSTM1,
GZMA, CORO1A, EGR1, KRT7, PEG10, LRRN3, FABP5, AKR1C2, AKR1C1, SFN, PHLDA1, CXCR4, DKK1, SCGB1D2, STK17A, CSRP2, ANXA1, HTRA1, FOSL1, PHLDA2, ID1, CALB1, LTF, ABLIM1, BPHL,
RND3, STOM, FOSB, F3, ALOX15B, PRF1, INPP1, PLAUR, PYGB, KCTD12, PPP2R5E, PPAT
